SMAD7 (DataSet_03_234)
Homo sapiens, KnockTF

Method: differential expression after knockdown or knockout of a transcription factor or cofactor; direction is not given

Most changed genes, in the source's order (500):
FGF13, NELL2, AGR3, SGO2, ASCL1, PSMB8, BLNK, PCDH8, EGR2, PSENEN, H2BC4, BST2, KIF18A, SCUBE2, NFKBIZ, WDR47, CHAC1, CPLX1, DNAJB14, IFI6, NR1D2, AKR1C3, KCNE4, SLC39A7, WASHC4,
APOD, MAGEA10, SOHLH2, FOXA1, DNAJC17, ENC1, VAV3, ZBTB6, H3C2, PLEC, TFF3, CLIC3, YPEL3, ID1, SERTAD3, SLC7A11, IFI44, PSAT1, UBE2S, PCK2, CCR3, TRIM23, HOXA5, HES4, RLN2,
SNAPC1, ESF1, KLK11, CXCR4, UBE2QL1, DNAJC14, RBMXL1, BPGM, ATRX, BTN1A1, AGR2, HINT3, TIMP4, PPIL4, IFI35, IFI27, PPY2P, FKTN, UBN1, TXNDC16, SOX11, KLK6, FMO1, PMAIP1, WASF1,
SLC16A9, PPIG, PRTFDC1, STT3A, SDHAF4, TPRA1, PRKAG3, TAF1A, THOC6, KLHDC3, NBEA, H2AC17, LOC100289473, MED1, IFT74, FLRT3, LHFPL3, ACAD8, VASP, PANK4, ABCA12, IGF1R, TMEM160, SCAMP1, BSG,
RSBN1, BAX, CDCA7L, OPHN1, CCL2, TMEM181, DSN1, CKB, BBX, SYBU, TOMM40L, ELAPOR1, CFAP45, CHD1, IFI44L, GAS2L3, ANKRD12, IGF2R, SPA17, NUDT13, HMCN1, SULF1, MARCKS, ZNF136, TSPAN4,
BFSP2, UGDH, ANKRA2, FBXO33, HPDL, PLA2G15, PPP4C, CHIC2, TAF12, ASCL3, PIAS4, TET1, CEP290, RHPN2, MALAT1, ADD3, FLRT1, KIF22, SLC16A14, ASPM, SLC25A21, AP3D1, SNPH, NUMB, COL3A1,
ALDH6A1, RBM25, ID2, KHDC1L, SELENOO, TMEM191A, SAMD9, TEKTL1, SHISA2, PRDM14, PEX13, G2E3, MBOAT1, KIR2DS4, STX16, RBBP5, ETNK1, ZNF596, MRAP2, CTSD, DEPDC1, NPY1R, ZNF514, LOC652276, TIGD2,
NME6, PLA2G7, UBE2M, SUCNR1, PLCD4, ERI3, TRIM17, EFCAB7, ACOT7, LMX1A, TGIF2, CASP6, CNOT8, IL20, ZNF785, SLC25A1, RAC3, ASPSCR1, KRT72, GNL3, CD1A, ATOH1, CDX2, CCL1, PRPF38B,
KBTBD3, PKIB, RRS1, LDHC, PADI3, H3-3A, CCDC125, CAB39L, DBNDD1, CD38, ELP2, KRT6A, TMEM176A, ZNF222, TMEM45A, RND1, ATXN7L3B, SH2D4B, MAJIN, CLPTM1, CXorf38, CPE, PAK6-AS1, CKAP4, CRIP1,
ERP27, TCP10L3, VPS13B, USP1, LGALS3BP, ADAM2, SERTAD1, NECTIN4, TM7SF2, NR2F2, MBIP, COXFA4L3, GOLGA7B, P2RX5, IMMP1L, SHPRH, H4C5, HOXC6, SGPP1, IGFL1, ZNF644, ABR, SECISBP2L, DEFB1, TBX15,
CPT2, CCDC102A, NR5A1, KIR2DL1, POLQ, RBM14, PKDREJ, FMO2, TNFSF18, HTR1A, NEK2, ADNP2, CASP4, POLR3D, REG3G, ZNF780A, BCL7C, H4C8, KAT2B, ZBTB48, CD300LF, OBP2B, TPD52L2, ST6GALNAC4, MARVELD2,
CAPNS2, MUCL1, FCHSD1, HBBP1, CD1E, FHL1, CBS, HEXIM2, LRSAM1, RBM43, SPATA46, CTAGE11P, AKIRIN1, LOC286083, CCDC126, CHST8, PROP1, STC2, IRF9, GNG13, CCDC106, SELENOM, ANTKMT, PMFBP1, PSMB9,
NUF2, TMEM150C, TPR, SPATA4, SELPLG, SLC22A1, FAM131B, TOP3B, CENPE, HAPLN1, SNORA21, S100A2, MYH10, GATC, C14orf132, SLC22A9, TLE2, BANF2, USP4, PGM2L1, HSPB3, ZYG11A, PPP1R3D, GPR137C, APCDD1,
GNB2, CRIP2, MOCS3, RNF166, ORM1, LOC200772, MAD2L2, RHBDD2, H3C7, NEK10, ZNF148, LRP2, RAET1E, AKT1S1, DNA2, MRPL28, AGPAT2, CAV1, PRPF39, CST5, CTF1, SOX8, RAB35, TBC1D24, FGF11,
NMU, EID2B, OR14J1, PRKCQ, NOTUM, CCL16, TIGD7, CYP27B1, ASAH2B, TCF7L1, OPA3, ZNF566, SMC5, RIPK3, DDIT4, BRD2, ABCC3, ZNF630, DGKI, ALKBH6, BRCA2, RPPH1, ZNF184, SAXO6, DPM2,
NRSN1, TSHZ1, ZBTB41, PNRC2, PSAPL1, H2AC8, KLHL28, CENPH, AMOTL2, DNM1, PLAC8L1, RFXANK, MACC1, DDX55, USP11, INPP5A, C21orf91, C19orf73, GPX3, SPDYE2, SLITRK6, CCNE2, TMEM91, BANF1, HECTD3,
C2orf76, LIMS2, TTK, ACOT8, HPSE2, BIK, TIMM8A, SEC14L4, KIR3DL1, PCDHB2, LINC01551, BBS12, EIF4G1, KCNJ14, COL4A5, IGSF1, LOC339803, LIAS, POLK, TIPARP, TOP1, FARSA, GARS1, FBXL19, PPP1R10,
STEEP1, IL21, PTCD2, SPINK6, IPO11, GLRX, PCP4, CCL26, FAM76B, TMEM192, PUSL1, MYO16, ARRDC3, KRCC1, NPW, ASS1, PLEKHF2, IPO4, C20orf96, PKDCC, BCO2, LIN7B, MID1IP1, THOP1, LOC100130872,
OR2C1, TTYH1, KBTBD4, SNX21, CAPZA3, TTLL13, PIK3R6, ESCO1, MUC1, RIT2, PANK1, FLJ16779, PAK1IP1, ATP2B4, SKIC3, FANK1, ATL1, STX12, OTOS, SCML1, CYP2C8, EPB42, ZFAND1, PRDX5, CCDC70,
DYNLRB2, TPST2, TECR, RAI14, ZNF227, PPTC7, GPANK1, DPYSL2, ISL2, RNF5, HMX2, GOLGA2, PJA2, MGA, ASGR2, JUND, FAHD1, SRRM2, ATP10B, SEMA3C, HOXB13, CSRNP1, GAA, ZBTB45, CENPQ
